PARD6G
Homo sapiens, CM4AI KOLF21J CRISPRi Gene Perturbation Atlas, Harmonizome

Up-regulated genes (281):
A2ML1, AANAT, ADAM29, ADAMTS9, ADGRD1, ADH1C, AFAP1L1, ALDH3B1, ANGPTL8, APOA1, ARGFX, ARSF, ASB4, ASB5, ASGR2, ATOH8, ATP1A4, ATP6V0C, B3GNT8, BCAR1, BHLHA15, BIK, BIRC3, BRAT1, BRME1,
C11orf87, C2CD2, C2orf66, C6orf47, C7orf57, CALHM4, CAMP, CARNS1, CCDC68, CD19, CDH15, CDKN2B, CENPX, CERKL, CFP, CHI3L2, CHRDL2, CHST9, CIBAR2, CITED1, CLCA1, CLEC1A, CLEC20A, CLEC4D, CLEC7A,
CLNK, CLPSL1, CMTM2, CNTF, CNTFR, COL19A1, CPHXL2, CRHBP, CSMD2, CTXN2, CYP2E1, DAD1, DAW1, DBH, DCST1, DCT, DEPP1, DES, DMRTC1B, DNAH10, DNAI7, DRC1, DRD5, DRICH1, DYNAP,
EDN1, EFCC1, EIF3M, EIF4ENIF1, EMP1, ENTHD1, EXOC3L1, EXOC3L4, FAIM2, FAM135B, FAM161A, FAM240A, FCGR2A, FFAR4, FGD2, FGF21, FGR, FUT4, GAL3ST2, GBP1, GBX1, GH1, GJA3, GJC2, GMFG,
GNA15, GOLGA6A, GOLGA6B, GOLGA8K, GPAA1, GPR149, GPR22, GPR62, GREM1, GSPT2, HAMP, HBG2, HCST, HJV, HSF5, HSPB6, HTR1E, IL6, IMPG1, IRX4, ITGAE, ITGB2, KCNF1, KCNMA1, KLF1,
LAMB4, LCN12, LCP2, LGALS12, LHX1, LIPC, LRRC15, LRRC46, LRRC58, LTB, LTB4R2, LUZP2, LY86, MAP3K7CL, MED27, MFAP2, MFAP3, MGME1, MS4A4E, MYL10, N4BP2, NARF, NEURL3, NFAM1, NIPSNAP3A,
NLRP9, NPDC1, OGA, OIT3, OPRL1, OR2T8, OR56A3, OR56A4, ORM2, OTUD6A, P2RX1, PADI2, PADI6, PANO1, PBRM1, PCDH12, PCDHB11, PCDHGA9, PCNA, PDILT, PDLIM5, PEX12, PFAS, PGR, PHF24,
PLA2G5, PNLDC1, PRKX, PRPSAP2, PSMA8, PSMD10, PTGFR, PXDNL, PXT1, RAB35, RAB7B, RAD9B, RAMACL, RASL11A, RESF1, RGPD5, RGR, RNASE4, RNASEL, RNF17, RNF39, RPGRIP1, RS1, RSAD2, RSPO3,
RUVBL2, RXRB, S100A1, SAMD11, SAMD15, SARAF, SCGB3A1, SEC13, SEPHS2, SFTPB, SIX3, SLC17A8, SLC24A4, SLC41A3, SLC5A7, SLC6A17, SLC7A9, SLCO1A2, SLCO3A1, SLFN12L, SMIM22, SNED1, SOST, SOWAHA, SOWAHB,
SP7, SPAG8, SPDYE5, SPINK6, SSR4, ST18, ST8SIA3, SWI5, TAGAP, TAPT1, TAS2R13, TAS2R43, TAS2R46, TBX22, TCEA3, TCERG1, TCP11, TEKTL1, TEX26, TFAP2C, TGM7, TLDC2, TM4SF1, TMED7, TMEM132D,
TMEM151A, TMPRSS11F, TNFSF10, TNFSF13, TNMD, TOP3A, TRARG1, TREML2, TRIM15, TRIM42, TRIM74, TRPC5OS, TRPM5, TSGA13, TUBB8, UBQLNL, UGT2B15, UNCX, USP26, VCX3A, VPS51, VWA7, WDR87, WNT5B, WNT8B,
XAB2, ZAR1L, ZNF648, ZNF660, ZNF705A, ZSWIM2
